Clenbuterol
Homo sapiens, Enrichr library LINCS L1000 Chem Pert Consensus Sigs

Set type: genes differentially expressed after treatment with a drug or compound
Resource: https://maayanlab.cloud/sigcom-lincs/#/Download

Up-regulated or higher (246):
ELANE, CYP4B1, ANOS1, EGFL7, IPO9, BASP1, PKP4, ARNT2, RSAD2, PAN2, PRAME, CYBRD1, CXCL13, STAP1, CCL2, CYBB, UBE2C, MTF2, GINS2, PAK1, CD36, MARCKS, CFD, CCNE2, LMO3,
VAMP8, TNFSF10, HSPE1, ACOT13, TPSB2, MXRA5, HSPA4, ATP6V0E2, NTRK2, SPINK4, APBB2, CPA3, DAD1, IFRD2, HSBP1, RBX1, MELK, DIPK1A, IFIT3, RGCC, ERBIN, COLEC12, SLIT2, TNNT1, AKR1C3,
NACC2, PPFIBP2, CHMP6, HLA-DQA1, CIAO3, TMEM14B, ALG5, YWHAQ, DEGS1, CREB1, TIMP3, ZDHHC11, TOB1, STIMATE, LIMCH1, SLBP, FKBP4, QPCT, PLA2G4A, CST4, IGF1, HEBP2, PSMA6, ITGB1BP1, MNDA,
TMEM106C, HAT1, BTG3, SOX11, SMAD1, CKS1B, PLN, TRAPPC3, UFD1, ISG20, PGAM1, FOLR1, ZNF395, CD70, ALOX5, SMC1A, FZD2, GIMAP4, ZNF281, TMEM106B, ZNF652, NUAK1, ZBTB18, ATAD2, SLC1A1,
HMGB1, PON3, ABHD4, TPSAB1, SAR1A, MARCKSL1, ARF4, CLEC5A, POU2AF1, PLEKHM1, CLC, PRPF4, GNG10, EIF1AX, PLPPR1, ORC1, MAP7, RNASE2, UCP2, IFI44, GOLM1, FOXA1, CDC42EP3, PBX1, MET,
CD40, ZFP36L1, DEFA4, COL5A2, ENTPD1, IARS2, FIS1, IGF2BP3, BPI, CDKN2A, CYP1B1, SPOCK1, COL10A1, PRDX3, PPP3CA, CXCR5, TNFAIP8, MRFAP1L1, CREB3, GBP1, GNAS, FGFR2, RRM2, TMEM158, CHMP5,
CCNB1, ZNF586, GREM1, MYLK, MRPL13, ISG15, OAS3, F5, CNIH4, PAX5, NEDD9, KCNN3, GUCY1A1, TESC, GPRC5A, PLAT, CXCL2, ZC3H13, ODC1, EAPP, NSL1, ANXA3, GALNT7, S100P, SIK1,
METRN, PRG2, PLEKHF2, ZHX2, NDUFS1, MN1, CAP2, GINS1, JCHAIN, SLC2A5, TENT5A, GPR161, TAGLN, POLR2I, TCN1, CXCL9, MS4A3, KRT81, CDK1, YWHAB, IFIT1, SQLE, DPYSL3, ATP7A, ZEB1,
APOLD1, NVL, NCF4, B4GALT5, MGAM, COX7B, PDK4, CXCL10, CALD1, CKAP4, LYST, PSMA2, NQO2, BAG1, RHOBTB3, CXCL11, POSTN, ZNF467, FABP4, KCNN4, IFI44L, CPE, CEACAM6, NME4, TNFRSF17,
UBQLN2, PALM, CETN2, IFI6, LXN, CSF3R, GIMAP6, ACKR3, PPOX, TESK1, TFF1, EAF2, DNAJA1, SLC19A1, CSGALNACT1, AMIGO2, SLC75A1, CELSR1, TACC3, CNN3, CD79A

Down-regulated or lower (244):
AACS, ACADVL, ACSS3, ADAMTS1, ADCY1, ADGRL2, AKAP12, ALDH1A1, ALDH1A2, ALDH1A3, APOBEC3G, AREG, ARMCX1, ARMCX6, ASS1, ATP1A1, ATP6V1B2, ATP8A1, BAMBI, BAX, BCL2L2, BEX1, BHLHE40, C1QA, C1S,
C2CD5, C7, CADM1, CAPRIN2, CBS, CCNB1IP1, CD248, CD3E, CD53, CDC20, CDH1, CDKN1A, CHGB, CLDN10, CLEC11A, CLTB, COLEC11, COXFA4L2, CP, CPM, CRCT1, CRH, CSTA, CTH, CTTN,
CX3CR1, CYBA, DAPK1, DDIT3, DDX21, DEFB1, DIRAS3, DKK1, DLK1, DNAJA3, DNAJB2, DNAJC6, DNASE1L3, DNMT3B, DRC9, DSG3, DYNC1H1, EEF1D, EIF1AY, EIF3D, ELOVL2, ENO2, EPCAM, ERP29, FDXR,
FLT3, FOS, FOSB, FOSL1, FOXL2, GAB2, GABRP, GAL, GAS2, GAS6, GDF15, GLDC, GNAQ, GOLGA8H, GPER1, GPM6B, GREB1, GSTT1, GZMB, HDAC9, HEATR1, HOOK2, HOXC10, HOXC6, HS3ST2,
HSPA2, HSPA8, HTRA1, IER2, IFITM1, IFITM2, IGFBP4, IKZF1, IL13RA2, INPP5F, JPT1, JUND, KAZN, KDM5D, KIF5C, KLF6, KLK10, KLK11, KRT14, KRT23, KRT6A, L1TD1, LAD1, LAMA2, LAMP5,
LCP2, LGALS1, LGALS3, LGALS3BP, LY6D, MAFF, MAGEA12, MAGEA3, MAGEA6, MAN1C1, MAOB, MAP1A, MAPKAPK2, MARCO, MGP, MINK1, MMP19, MT1E, NANOG, NAV3, NEFH, NEFM, NPIPA1, NPTX2, NPY1R,
NRIP3, NRN1, NUCB1, OBSL1, OLFM1, OLFML3, OPN3, P2RX4, PCOLCE, PDLIM2, PEG3, PFKL, PHLDA1, PLBD1, PLCD1, PLD3, PLIN2, PNKP, POPDC3, PPM1H, PPP1R15A, PRKCH, PRNP, PROM1, PTHLH,
PTN, PTX3, RAB11FIP1, RAB3B, RAP1GAP2, RASGRP1, RBM34, RBP1, RBPMS, RGS4, RIMBP2, RNF167, RNH1, RPS4Y1, RRS1, RUFY3, RUNX1, S100A11, S100A14, S100A7, SCG2, SERPINA3, SERPINA5, SERPINA6, SERPINB2,
SERPINE2, SFN, SFRP1, SH3YL1, SLC35G2, SLC3A1, SMYD2, SNAP25, SNAP91, SOAT1, SORBS3, SPATA7, SPON2, SPP1, SPRR2B, SPRY4, SRPX, STAC, STAR, STC2, STEAP3, STMN2, SYN1, TBX2, TFAP2C,
TFRC, THBS2, THBS4, TIAM1, TIMM22, TMEM176A, TMEM176B, TMT1A, TNFAIP3, TOX, TRIP6, TSPYL5, UPP1, USP36, VAV3, VSNL1, WDR47, WIF1, ZCCHC8
